# Delavirdine

Organism: Homo sapiens
Source: Enrichr library LINCS L1000 Chem Pert Consensus Sigs
Set type: genes differentially expressed after treatment with a drug or compound
Resource: https://maayanlab.cloud/sigcom-lincs/#/Download

Up-regulated or higher (246):
ATF5, UCHL1, ZFPM2, PMP22, PPIP5K2, KLHL2, FAM107A, SIX2, PON3, CAB39, SLC31A2, CYBRD1, CDK19, OLFML2B, RNASE1, MARCKS, POLR1C, CLIC2, FSCN1, OSBPL1A, PAPSS2, MMP19, EIF4G1, IGFBP4, SHB,
CARM1, PKIA, NR2F2, IPO13, ADGRG2, SMARCC2, CD55, PAN2, COMT, ATP10D, ENPP2, CLDN8, SLC25A20, FLVCR2, TSPAN5, HPRT1, IFNGR1, DENND1B, LONP2, TPK1, CXCL2, ABHD6, PALLD, LGALS3, ASCL1,
ABHD2, NMRK1, TSPAN8, AHNAK, TPCN1, EXOSC4, TPPP3, RHOBTB3, HMGB2, LIMCH1, MYCL, KRR1, ENO1, TMEM168, PVALB, RMDN1, FUT1, NEBL, PPT1, FKBP1A, PDGFC, PDCD4, MGP, MT2A, EAPP,
AUTS2, LY75, COG4, BCHE, PLA2G7, CD99, SLC12A8, AHDC1, ACP5, DNM1, SUV39H1, EIF1AX, CAV2, TFPI, CXCL8, PLAU, VEGFA, CENPU, CRYBG1, CDC20, WNT5A, ARHGAP29, CHN2, BIRC3, DOCK10,
TPM2, SDC2, LEPR, TBC1D15, PLAC8, CPA3, SIX1, ATG101, DIRAS3, GOLT1B, GSDMB, EXPH5, MCTP1, CTPS1, GAS1, KIT, MED1, MYBL1, CSTA, RRS1, EGLN3, PITPNC1, AKAP9, TUBB2A, CASP7,
TPSB2, SDC4, CREB1, TCIM, TARBP1, CTSK, STEAP3, SMCO4, HAT1, TPSAB1, RETREG1, SLC2A10, TENT5A, FHOD3, MXRA5, TMC5, DIPK1A, PHLDA1, LEMD3, CCL18, ANPEP, SLC1A1, TRIB2, IL1R1, DEFB1,
RBM3, COBL, KLK6, ITGAV, MT1H, CITED2, IGFBP5, MDFIC, SPAG16, NOP56, CYCS, SMAD1, GNA11, REG1A, GFOD1, ATP1A1, SPR, DPYD, LMNA, SIRPA, PPP1R3C, NUPR1, ARHGEF40, RBP1, MAL,
CADM1, RAN, GLIPR1, GPNMB, RARRES1, CYC1, TMEM45A, LBH, KRT15, FSTL1, RGS10, CNOT2, GALNT6, NUCKS1, KLK11, LPIN1, SPTSSA, PTGS2, TSPAN12, GPC1, MAMLD1, SGCE, RGCC, TMEM176B, CALCA,
SRGN, GSE1, POPDC3, GATM, DHRS2, ATP11B, RRAGD, INPP4B, ETNPPL, PDGFD, SLC19A2, SLC39A8, VDR, CSAD, SH3BP4, CTSZ, BCL3, DLST, REG3A, IL6ST, HSD11B2, NDRG1, MYRF, DUSP6, XPOT,
GTPBP8, RFC2, HOXA5, DRAP1, SYNJ2, LSM5, CPT1A, DPP4, EPHB2, ADGRG6, ACSL1, S100A10, FKBP10, CRABP2, CAMK2N1, CIAO3, KRT19, CST6, NPTX1, PHF10, TMT1A

Down-regulated or lower (246):
COL4A5, FGB, ISG15, CXCL11, IL1B, FBLN2, CXCL9, KPNA3, KANK1, CSK, PARN, TLK2, AKAP8L, UPK1B, TGFB1I1, STAT1, CLIC5, DPP3, COL4A2, COL15A1, TERT, IL6, CCL8, RPIA, ATP6V1H,
AHNAK2, CXCL10, MMP8, IFI6, EIF5A, ATP12A, CUTA, IFI44L, IFI27, SLC7A1, CYB5R2, LAMP1, IFIT3, GEM, MN1, TMEM158, F13A1, BEX4, MYCN, VCL, TESC, PTCH1, DLG5, ITIH5, CFB,
VCAN, STK24, AKT1, ABCA1, GPR37, SKP2, S100A6, ZMIZ1, SORBS1, PLIN1, RCBTB1, AOC3, DNA2, ST6GALNAC5, FILIP1L, OAS1, CXCL14, TSC22D1, KDM5D, ANAPC13, ANGPT1, LEF1, IRS2, PLTP, PCDH9,
PDIA6, ELOVL5, TRIM37, FXYD3, ABCC4, ID1, MANSC1, PTGIS, G0S2, STAT3, ENTPD6, COL1A1, USP7, ARG2, GNAS, CTSA, TLR4, STC2, APOBEC3A, DNM1L, CNDP2, SERPINA1, PLXNA2, CD320, SQOR,
PCCA, IFIT1, COL4A1, NAT1, ISG20, LGALS3BP, CYBA, CARS2, TBP, SPAG1, PHF11, OASL, STOM, PLA2G10, SLC16A1, NFIL3, FCN1, NINL, PLBD1, SOX2, LAP3, ANKRD10, AQP3, GPX3, RBPMS,
LEFTY1, MICU2, ANXA11, CHMP6, CRH, SCD5, TIAM1, FRZB, AKAP7, PUF60, GCH1, LIN28A, CYBB, DYNC1H1, PHKG2, LIG1, IPO5, CDC16, LUM, NTS, OAS2, HEXA, LRIG1, COQ8A, SPP1,
MTCL1, TNFAIP8, MYH11, MUC5AC, FGG, SYNM, ECD, PRPF8, EPCAM, INAVA, WFDC2, ELOVL2, MRPS16, GPC3, DLX2, NOTCH1, CX3CR1, PNMA2, LDHB, ITGAM, MX1, MYD88, CHAC1, ARID5B, TNFSF10,
IL36G, ADA, MX2, CEACAM5, A2M, CD14, PEA15, CKB, ZNF423, IGF1, CDIPT, NOSIP, DKK1, ISYNA1, LTF, GJA1, HGD, SCUBE2, SAT1, HMGCS1, TLE4, AMPD3, RSAD2, ATG3, PHC1,
BACE2, CELSR1, ADH5, MEIS1, SNX10, GRIA2, KCNMB1, KLF5, ZNF165, NEU1, DDAH1, PPP1R13B, GALNT12, CHST15, GREB1, IL24, C3, MUC5B, ACO1, CTSS, THSD7A, IL1A, AIM2, MSLN, RBP4,
MNDA, COL4A6, SLC39A4, FGA, OAS3, CKAP2, CDH6, MICB, HDAC9, SOX17, NPY1R, MYH10, NUP155, TBXA2R, S100P, OSBPL10, GPRC5B, HERC6, TXNDC9, ADIPOQ, GALNT2
